Organism: Homo sapiens
Source: Harmonizome dataset LINCS L1000 CMAP Chemical Perturbation Consensus Signatures
Set type: small molecule perturbation
Association: gene-small molecule associations by differential expression of gene following small molecule perturbation
Measurement: gene expression by L1000 assay

Increased expression (85):
PSMD9, ADAMTS3, IFNA5, OPN1SW, MC2R, ULK4, KRT12, FGFR2, TCHH, BPNT1, KRTAP9-9, CHD2, AGPAT4, SLC18A1, GFM1, MYOZ3, KCNK13, PTPN13, HOXD1, CD44, WFS1, ZMYM2, CHRNA3, STX2, LRRC2,
RAD21L1, PLSCR3, OR1G1, MTMR8, KRT85, IFNA21, CCL7, HEPH, OR1A2, RAVER2, DLGAP2, JTB, TDRD1, USP29, PHOX2B, PKD1L1-AS1, PLPPR4, PCLO, PSORS1C1, TWIST1, CEMIP, RIMBP2, GRM6, NSUN7, MAP3K8,
UBE2D3, DOK5, OR7A10, CHST4, TLR4, MSH4, CARTPT, PXMP2, UROD, RIPPLY3, GPC4, ACSL6, ANK1, CLIC5, GPR15, DBH, ACSBG1, GUCA1A, PURG, PDPN, KCNE4, CNTN5, EPYC, HINT1, GAL,
SBSPON, GREM1, SPACA1, ADAMTS20, NPVF, SYNC, ZNF750, GLRA3, SIM1, CRABP1

Decreased expression (57):
SLC2A6 ZNF710 DRAP1 FES ERBB3 TTLL3 SNX1 CD101 TASL CORO1A PIP5K1C ZBTB48 RNF216 PMS2P3 LINC01565 MMRN2 OR12D2 TGFBR2 CACNA1A TGFA MATN2 YEATS2 MYH11 RXRB NR2F1
FBXL18 ACAP1 C3 RIN2 ZNF696 MECP2 TMEM80 ANKZF1 CD3D ARHGAP4 NCBP2 TYRO3 VASH1 AOC3 VCX2 PTPRB DNMT1 COG7 UBA7 LINC01260 OPA3 PCDHA5 TECPR2 CHST8 TNS2
AKAP8L SH2D3C NPTX1 OXCT1 INPP5J KMT5B KCNAB3

Gene set: BRD-K35789946
